Organism: Rattus norvegicus
Source: Enrichr library Drug Perturbations from GEO
Set type: genes differentially expressed after treatment with a drug or compound
Resource: http://www.ncbi.nlm.nih.gov/geo/

Up-regulated or higher (275):
Sat1, Cpb2, Synrg, Pxmp4, Ctsd, Ephx1, Grina, Retsat, Iscu, Eif4ebp2, Angptl4, Tpst1, Hamp, Akr1c12, Eif4ebp3, Got1, Pdhb, Pecr, Cyp2d1, Pebp1, Ftcd, Cyp3a18, Serpina11, Dpt, Fmo5,
Serpina10, Clta, Serpina1, Sult1b1, Rps3a, Mat1a, Gpd1, Bhmt, Plin2, Apoa5, St6gal1, Gnmt, Cyp51, C3, Fn1, Sar1b, Gjb2, Adh1c, SPINK3, Spink1, Ciapin1, Cnbp, Amy1, Ugt2b, Slc20a1, Sds,
C1r, Fmo3, Mcfd2, Abcb11, Prkab1, Cd63, Dstn, Gjb1, Scp2, Akr1d1, Hibadh, Tpt1, Upb1, Cd81, Cfi, Asl, Hspb1, Pla2g12a, Cdh2, Pros1, Laptm4a, Cyp2d2, Dnaja1, Lbp, Hpx,
Pzp2, Fgb, Ak2, Ppcs, Apoa1, SLCO1A2, Fus, Hsp90aa1, Ddx5, F5, Polg2, Mt1a, Dhcr24, Stard10, Actg1, Spp2, Arg1, Aldh1a7, Hmgcs1, Trim25, Cyp7a1, Kng1, Psmd8, Slc3a2, Fabp7,
Gstp3, Msmo1, Uox, Apob, Atf4, Slc39a14, Scpep1, Serpina3n, Tmem14c, Cxcl9, Qdpr, Cyp4a3, Cyp2c7, Retreg1, C4a, Xbp1, Hmgb1-ps33, C1s, Fgl1, Npm1, Serping1, Akr1c14, Angptl3, Serbp1, Hsd17b2,
Ivns1abp, F2, Hmox1, Wfdc21, Tf, Rbp1, Ndfip1, Cfb, Slc2a2, Fgg, Orm1, Cdc50a, Sqle, Ccnh, Rps2, Lcn2, Fga, Slc27a2, Ptma, RT1-A3, Phyh, A2m, Apon, Ctss, Azgp1,
Klkb1, C1qb, Vtn, Asgr2, H3f3b, Slc6a13, Hp, Tmem176a, Ctsb, G6pc1, Ech1, Atp5pb, Slc25a15, Clk1, Ybx1, Idi1, Asgr1, Ebp, Rpl5, Zfand6, Csad, Mbl1, Cmbl, Ctsa, Abhd14b,
Ctsl, Arl1, Por, C4bpa, Atp6v0c, Fbxo31, C9, Adh5, Map1lc3b, Clpx, Tmem176b, Cyp2c12, Cisd1, Naca, Clu, Bsg, Cps1, Apcs, Igfbp1, Hsd17b13, Gcsh, Decr1, Hspd1, Rpl8, Rpl6,
Wbp1l, Nudt4, LOC100912446, Reep6, Pigr, Mt2, Itih4, Ptp4a1, Slc10a1, Ttpa, Eef1b2, Adk, Anp32b, Rbm3, Epas1, Sqor, Gde1, Ugt1a7c, Apoh, Rsrp1, Cyp27a1, Glul, Eif2s2, Saa4, Plpp3,
Cited2, Crp, Aldoa, Cfhr2l1, Cp, Nucleolin, Hnrnpd, Thrsp, Cavin3, Gabarapl1, Itih3, Slc38a4, Cpt1a, Acaa1b, Ctsh, C5, Slc27a5, Hsd3b5, Rab11a, Aass, Kng2, Thumpd1, Slc37a4, Cyp8b1, Sptssa,
Cd302, Acsl4, Gnl3, Actb, Hnrnpab, Tdo2, Gstm2, Tm7sf2, Albfm1, Cyp3a2, C4bpb, Ahcy, Id2, Srsf5, Rarres1, Hgfac, Rcl1, Il6st, Rps14, Efna1, Rnase4, Nupr1, Cfh, Tomm20

Down-regulated or lower (325):
Ahsg Serpina4 Ndufb9 Mdh2 Tsku Rps11 Zfp354a Rpl34 LOC100362049 LOC100363838 Igfbp3 Rps21 Ifgga2l1 Rbbp4l1 Gsta1 Tat Rps15 Arhgap17 Irf2bp2 Ifi27 Mid1ip1 Fech Slc17a3 Ppia Rpl13a
Tkfc Insig1 Rpl31 Nsdhl Tuba1c Srd5a1 Fabp1 Nme2 Alas1 Ergic3 Rps10 Rps18 Prdx4 Ndufv2 Cox7b Mrpl54 Atp5f1e Gstk1 Ndufab1 Hsp90b1 Insig2 Paqr9 Atp5me Fau LOC680367
Tgfbi Cmtm6 Rtp4 Uqcrb Igfbp7 Wfdc2 Ndufb2 Ubb Comt Dera Rps27 Bst2 Psmb3 Sod1 Fkbp11 Atp5po Creg1 Cox8a Micos13 Ndrg2 Rpl37 Ndufv3 Txn1 Slc39a4 Rps26
Psenen Rps28 Cox6b1 Mgp Tspan31 Vkorc1 Tsc22d3 Sec61b Ndufb11 Tmsb4x Rup2l1 Scd Rps3 Prodh2 Urah Papss2 Ppp1r3c Atox1 Mrpl23 Ivd RGD1309362 Hbb-b1 Rps16 Hba-a3 Cox7c
Akr1c3l1 Rpl36a Selenok Tubb2a Rpl18 Pcsk9 Gck Cyp2b2 Gucd1 Arln Elob Ass1 Hrg Col1a2 Hbb-bt Rps25 Mup5 Eci3 Pck1 Rcan1 Manf Tmem258 Mpp1 Ttr Serpina3l
Cth Helz2 Hhex Ndufa1 Pfn1 Yjefn3 Fbp1 Dynll1 Sec61g Ambp Rpl38 Ubc Ei24 Tkt Hagh Rpl7a Ces1f Dad1 Tmem256 Snrpg Rpl32 Mrpl41 Bgn Pdia6 Nop10
Calr Apoc4 Sgk1 Rpl27 P4hb Atp5mf Ndufa3 Tomm7 Cyp2c23 Echdc3 Edf1 Agmo Uqcr10 Cyb5a Mbl2 Akr1a1 Rps12 Ndufa5 LOC366772 Rup2 Col3a1 Rps19 Acly Rpl22 Krt8
Serp1 Atp5pd Ppib Hspa8 Uqcr11 Park7 Taldo1 Fabp5 Cd14 Aldh9a1 Rarres2 Rpl37a-ps12 Atp5pf Rps20 Ndufb6 Rpl28 Cdk2ap2 Gulo Hint2 Mims2 Cbs Mrpl53 Psmb9 LOC100361467 Ndufb1
Sult2a6 Rpl35 Smlr1 Agt Atp5mk Rpl22l1 Ndufa12 Cyp2c11 Ndufb4 Hgd Coxfa4 Atp5f1a Tuba4a Gapdh Jund Apoc1 Cd164 Cope Mif Stac3 Hal Cyc1 Rps17 mt-Nd1 Atp5mg
Mocs2 Fads1 Pc Apmap Cox6a1 Nnt Pnkd Capns1 Dbi Surf4 Romo1 Rplp1 Lman2 Bcap31 RT1-CE12 Rpl15 Rnasek LOC100363662 Atp5f1b Pnrc1 Gchfr Irf1 Cox5b Cst3 Pah
HBA1 Cela1 Otc Tmt1b Ndufb10 LOC100365106 Uqcrq Ndufb7 Inhca Rps29 Idh2 Mccc2 Kdelr2 Akr7a3 Dpys Calm1 Hspa5 Ndufa11 Mgst1 mt-Co1 Aadat Krtcap2 Lonp2 Rpn1 Gckr
Ndufs5 Errfi1 Sult1e1 Chchd10 Myl6 Ndufb5 Pgpep1 Rps9 Hebp1 Pdia4 Osgin1 Cers2 Timm13 Ctdsp1 LOC100360056 Shmt2 Mknk2 Lingo4 Ndufa2 Cebpb mt-Nd2 Clptm1l Hsd17b6 Rpl27a Ndufs8
Cox7a2 Etfdh Ppa1 Tma7 Rpl41 Mrps21 Ephx2 Serpina6 Gbe1 Eno1 Cyp1a2 Adtrp Tmem205 Snrpd2 Adra1b LOC501038 Pcbd1 Tubb4b Pklr Aldh2 Polr2l Ddt Uba52 Apoc2 Rpl19

Set: Caerulein 16132921 rat GSE5509 sample 3566
Study: GSE5509
